GSE158834 10 V 8 PALMITIC ACID HUMAN
Homo sapiens, Enrichr library RummaGEO DrugPerturbations 2025

Study: GSE158834
Set type: genes differentially expressed after treatment with a drug or compound
Resource: https://rummageo.com/

Up-regulated or higher (1652):
AATF, ABAT, ABCB1, ABCE1, ABHD17C, ABHD18, ACAD11, ACADSB, ACBD3, ACBD5, ACD, ACER3, ACOT9, ACOX1, ACOX3, ACTR2, ACTR3, ADAM9, ADAMTS1, ADGRB1, ADGRE5, ADGRV1, ADNP, ADNP2, ADSS2,
AFF4, AFG2A, AGL, AGO2, AGO3, AHCTF1, AIDA, AK3, AK9, AKAP11, AKIRIN1, AKIRIN2, AKNA, AKT1S1, AKT3, ALAS1, ALCAM, ALDH18A1, ALDH1A2, ALDH1L2, ALG1, ALG13, ALMS1, AMN1, AMOTL2,
ANAPC10, ANAPC13, ANAPC4, ANGEL2, ANKRD10, ANKRD12, ANKRD26, ANKRD27, ANKRD50, ANXA3, AP3B1, AP3B2, AP3M1, AP3S1, AP4M1, AP5B1, APAF1, APBB1, APIP, APLF, APPL1, ARAP2, ARB2A, ARCN1, ARF4,
ARFIP2, ARG2, ARHGAP23, ARHGAP32, ARHGAP35, ARHGDIA, ARHGEF17, ARHGEF37, ARHGEF5, ARID3A, ARID4B, ARID5B, ARL15, ARL2BP, ARL3, ARL5A, ARL5B, ARL6IP6, ARMCX3, ARMH3, ARRDC4, ASDURF, ASPH, ATAD1, ATAD3B,
ATAD5, ATG3, ATG4A, ATG4D, ATM, ATOSA, ATP11B, ATP11C, ATP13A3, ATP5F1C, ATP5MK, ATP5PF, ATP6V1C1, ATP6V1G1, ATP6V1H, ATP8B4, ATRNL1, ATRX, ATXN2, AUH, AVPI1, AXIN1, AZIN1, B2M, B3GNT5,
B4GALNT4, BAG1, BAG3, BAIAP2L1, BARX2, BASP1, BBC3, BBIP1, BBS12, BCCIP, BCL10, BCL11B, BCLAF3, BECN1, BEND4, BEX2, BHLHE40, BKGD, BLOC1S3, BMF, BMPR1A, BNIP3, BORCS7, BPNT2, BRCA2,
BRCC3, BRD10, BRD7, BRIP1, BROX, BRSK1, BRSK2, BTAF1, BTBD3, BTG1, BTG3, BTN2A1, BTN2A2, BTN3A3, BUD31, BZW1, C10orf88, C1orf174, C2CD4A, C2orf69, C4orf46, C5orf15, C5orf22, C5orf24, C6orf120,
C6orf132, C6orf136, C8orf88, CAB39, CABLES2, CABP1, CABYR, CACNB4, CADPS2, CALCOCO2, CALML4, CALU, CAMLG, CANX, CASK, CASKIN2, CASP8AP2, CATSPERE, CBFA2T2, CCDC120, CCDC136, CCDC142, CCDC186, CCDC47, CCDC59,
CCDC71L, CCDC9, CCDC91, CCDC9B, CCN2, CCNC, CCNG1, CCNG2, CCNJ, CCP110, CCSAP, CCSER2, CCT8, CCZ1B, CD24, CD2AP, CD55, CD63, CD9, CDC25A, CDC40, CDC50A, CDC5L, CDH12, CDH2,
CDK11A, CDK18, CDKL2, CDKN2AIP, CDKN2D, CDT1, CDV3, CEBPG, CEBPZ, CELF5, CELSR3, CENPC, CENPE, CENPN, CENPQ, CEP15, CEP20, CEP250, CEP295, CEP44, CEP55, CEP57, CEP85L, CEP89, CEP97,
CFDP1, CGGBP1, CHAF1A, CHD1, CHEK2, CHGA, CHIC2, CHKA, CHMP2B, CHMP5, CHN1, CHORDC1, CHPF, CHST11, CHUK, CIAO3, CIP2A, CIRSR, CISD2, CITED1, CKAP5, CLCN2, CLCN6, CLDND1, CLEC17A,
CLIC4, CLN3, CLOCK, CLPX, CLSTN2, CLTRN, CMPK1, CNBD2, CNOT1, CNOT10, CNOT6L, CNPY4, CNRIP1, CNTLN, COA6, COASY, COL27A1, COMMD3-BMI1, COMMD8, COMMD9, COPG1, COPS2, CORO2B, COX11, COX18,
CPEB2, CPNE1, CPTP, CREBRF, CREBZF, CREM, CRIP3, CRIPT, CRYBA4, CSGALNACT2, CSNK2A2, CT55, CTBP2, CTDSPL2, CTIF, CTNNA1, CTNNBIP1, CTSL, CUL3, CUL4A, CUL4B, CUL5, CUTA, CYB561D2, CYB5R4,
DAND5, DARS1, DAXX, DBR1, DCAF12, DCAF13, DCAF16, DCK, DCLRE1C, DCPH1, DCUN1D2, DCUN1D4, DCUN1D5, DDIT3, DDRGK1, DDX39B, DDX46, DDX50, DDX52, DDX56, DDX59, DEDD2, DEK, DEMA1, DENND4A,
DENND6A, DENR, DEPP1, DFFB, DGKH, DHRS2, DHX36, DIAPH2, DIAPH3, DIPK1B, DIPK2A, DIRAS1, DIS3, DISP2, DLG1, DLX2, DNAJA4, DNAJB1, DNAJC25, DNAJC27, DNPEP, DOCK3, DONSON, DPEP2, DPY19L3,
DRAP1, DROSHA, DSC3, DSTN, DUSP8, DUT, DVL1, DXO, DYM, DYNLT3, DZIP1, DZIP3, E2F1, E2F5, EAF1, EARS2, EDA, EDEM1, EDIL3, EEF1E1, EFR3A, EID1, EID2, EIF1, EIF1AD,
EIF1B, EIF2A, EIF2AK2, EIF2S2, EIF2S3B, EIF3E, EIF3H, EIF3M, EIF5A2, ELF4, ELK4, ELL2, ELL3, ELOC, ELOF1, ELOVL4, ELOVL5, EMILIN2, EMSY, EN2, ENTR1, EPAS1, EPB41L5, EPCAM, EPHA2,
EPHA7, EPM2AIP1, ERBB4, ERC2, ERCC6L2, ERI2, ERICH5, ERN1, ESCO1, ESRP1, ESRP2, ESRRA, ETF1, ETFDH, ETS2, EXOSC6, EZH1, F2RL1, FAM13B, FAM174A, FAM184A, FAM20B, FAM219A, FAM221A, FAM241B,
FAM76B, FAM89A, FAM8A1, FAM91A1, FAR1, FBRS, FBXL17, FBXO27, FBXO38, FBXO41, FBXO45, FBXO9, FBXW5, FCGRT, FDX1, FER, FERRY3, FHOD1, FILIP1, FIP1L1, FKBP14, FKBP2, FKBP7, FLT1, FLVCR1,
FMR1, FOXD1, FOXF2, FOXM1, FOXO1, FRAT2, FSD1L, FSTL4, FUBP3, FZD5, GABARAPL1, GABPA, GALNT15, GALNT3, GALR2, GALT, GAN, GAPVD1, GAREM2, GART, GAS2L1, GATA3, GBA1, GBX2, GCH1,
GCNT4, GDAP2, GDF15, GDF7, GDF9, GDNF, GFPT1, GGCT, GHITM, GINM1, GK, GKAP1, GLO1, GLRX3, GLS2, GLUL, GMCL1, GMEB2, GMPS, GNA13, GNAL, GNL1, GNL2, GNPAT, GNPDA2,
GNPNAT1, GOLGA4, GOLGA7, GOLGA7B, GOLGA8A, GOLGA8B, GOLGA8H, GOLGA8T, GOLGB1, GOLM2, GOLPH3, GPANK1, GPC6, GPD2, GPR108, GPR155, GPRC5A, GPRIN3, GPSM1, GRAMD1A, GRID1, GRINA, GRPEL1, GRPEL2, GRSF1,
GTF2A2, GTF2H1, GTPBP10, GUF1, GULP1, H3-7, HACD2, HACD3, HAO2, HAPSTR1, HAT1, HAUS2, HAUS6, HAUS8, HBP1, HBS1L, HDAC11, HDAC2, HDGFL3, HEATR6, HEBP2, HECA, HELLS, HERC3, HERC4,
HERC5, HEY1, HEY2, HINT3, HIVEP1, HIVEP2, HLA-DPA1, HLA-DRB1, HMGA1, HNRNPUL1, HOMER2, HOOK2, HOOK3, HPRT1, HPS3, HS6ST3, HSBP1, HSD11B1L, HSD17B12, HSD17B6, HSD17B7, HSDL2, HSF2, HSPA14, HSPA1L,
HSPA4, HTRA2, HYLS1, ICMT, ID2, ID4, IDE, IDH3A, IER3, IFFO2, IFIH1, IFIT5, IFNLR1, IFRD1, IFT25, IGBP1, IGHMBP2, IKZF5, IL6ST, INO80, INPP5F, INTS13, INTS14, INTS6L, IPMK,
IPO5, IQCB1, ISL2, ITGB1, ITGB1BP1, ITPKC, ITPR3, JHY, JMJD1C, JMJD6, JOSD2, JPH3, JUND, KANTR, KAT7, KATNA1, KBTBD2, KBTBD4, KCNH2, KCTD16, KDM3A, KDM4B, KDM5B, KDM6B, KDM7A,
KGD4, KIF16B, KIF3A, KIF5C, KLC4, KLF15, KLF9, KLHL18, KLHL24, KLHL36, KLHL41, KPNA4, KPNB1, KPTN, KRT19, KYAT3, L3MBTL4, LACC1, LAMP1, LAMTOR3, LARGE2, LARP4, LARP4B, LARP7, LBR,
LDHA, LEMD2, LGALSL, LHX4, LIN37, LMAN1, LMBRD1, LMNB2, LNX1, LOC102724023, LOC102724560, LONP1, LPP, LRCH2, LRFN4, LRIF1, LRIG3, LRP10, LRP11, LRP1B, LRRC34, LRRC42, LRRC45, LRRC61, LRRC8E,
LRRFIP1, LSM8, LTAP1, LTN1, LTO1, LTV1, LYN, LYPLA1, LYRM1, LYSMD1, LZIC, LZTS1, MACO1, MAFG, MAGEF1, MAGIX, MAK16, MALT1, MAN1A1, MANF, MAOA, MAP1LC3A, MAP1LC3B, MAP2K1, MAP3K21,
MAP4K2, MAP6, MAP7D1, MAPK8IP1, MAPK8IP2, MAPK9, MAPRE1, MARCKS, MARCKSL1, MARK4, MARVELD3, MASTL, MAZ, MBD4, MBD5, MBTD1, MCFD2, MCM4, MCOLN3, MCUR1, MDK, MEA1, MED10, MED12, MED13,
MED22, MED28, MED4, MEGF9, MEMO1, MERTK, METTL14, METTL4, MEX3C, MFF, MFGE8, MFSD8, MICU2, MIDN, MIMS1, MINAR1, MISP, MLKL, MLLT11, MLXIPL, MMP24, MMS22L, MMUT, MOB1A, MOB1B,
MOB4, MON1B, MORC3, MORF4L2, MPC1, MPC2, MPHOSPH8, MPP3, MPP7, MPST, MRE11, MROH1, MRPL47, MRPS15, MRPS7, MRS2, MSH6, MSI2, MSL1, MSMO1, MSX1, MTAP, MTDH, MTFR1L, MTHFR,
MTMR4, MTO1, MTPN, MTRF1, MTRF1L, MTSS2, MTX3, MUSK, MVB12A, MXI1, MYADM, MYEF2, MYL12A, MYO1D, MYPOP, MYSM1, NAA15, NAA16, NAA20, NAA25, NAA35, NAA50, NADK, NAE1, NAGPA,
NALF2, NAMPT, NANP, NARS1, NAT8, NAT9, NAXE, NBEA, NBEAL1, NCAPG2, NCBP1, NCBP2, NCOA4, NCOA6, NDFIP2, NDOR1, NDRG3, NDUFAB1, NDUFAF5, NDUFS1, NECTIN3, NEDD1, NETO2, NFE2L1, NFKBIB,
NFKBIL1, NHEJ1, NHLRC1, NIFK, NIPA1, NKAPD1, NKIRAS1, NKTR, NKX6-1, NOL10, NOL4L, NOL9, NOLC1, NOMO2, NPAT, NPC1, NPDC1, NPR2, NPRL3, NPTX1, NR1D2, NR2F1, NR2F2, NR2F6, NR3C2,
NR4A1, NR4A3, NRAS, NRG3, NRL, NRN1, NRP1, NSDHL, NSMCE3, NSRP1, NT5C3B, NTAN1, NUB1, NUBP2, NUCB2, NUDCD2, NUDT19, NUDT5, NUFIP2, NUP155, OAT, OCEL1, OCIAD2, ODR4, OGG1,
OLA1, OPTN, ORMDL1, OSBP, OSBPL2, OSER1, OSTM1, OSTN, OTUD1, OVGP1, OXR1, P2RX5, PABPC1, PAICS, PAIP2, PALB2, PANK2, PANK3, PANK4, PARD3B, PARP14, PARP9, PATJ, PATL1, PAX3,
PAX5, PAXBP1, PAXIP1, PBRM1, PBX1, PCDH9, PCDHB11, PCGF6, PCMTD1, PCNP, PCSK4, PDCD4, PDCD5, PDCD6IP, PDCL3, PDE4D, PDE5A, PDE8A, PDK2, PDK4, PDP2, PDS5A, PDZD8, PEAK1, PELI1,
PELI3, PELO, PFDN4, PGAP4, PGGT1B, PGR, PHACTR4, PHAX, PHC1, PHC3, PHF1, PHF13, PHF20L1, PHF21B, PHF23, PHF3, PHF8, PI15, PIBF1, PIGA, PIGP, PIK3C3, PIP5KL1, PIPOX, PJA2,
PKIB, PLA2G12A, PLAUR, PLEKHA3, PLEKHG2, PLEKHH3, PLIN4, PLK4, PLP2, PLRG1, PLS3, PLTP, PLXDC1, PLXNA3, PMEPA1, PMS2, PNISR, PNPLA6, PNPLA7, PNPLA8, PNRC1, PODNL1, POLG2, POLR1B, POLR1D,
POLR1F, POLR2B, POPDC1, POU4F1, PPA1, PPARG, PPFIA3, PPID, PPIG, PPIL3, PPL, PPM1D, PPM1K, PPP1CB, PPP1R15B, PPP1R2, PPP1R26, PPP1R9B, PPP2R2C, PPP2R3A, PPP2R3C, PPP3CA, PPP4R2, PPP4R3B, PPP6C,
PRDM15, PRDM16, PRELID3B, PRG2, PRKACB, PRKAR1A, PRKCD, PRKG1, PRMT3, PROB1, PROC, PROM1, PRP4K, PRPF38B, PRPF40A, PRPS2, PRR14, PRRG2, PRSS12, PRXL2A, PSIP1, PSMC3IP, PSMC4, PSMD12, PSMG1,
PTCH1, PTK2, PTP4A1, PTPN12, PTRH2, PTS, PTTG1IP, PUM2, PVR, PWWP2A, PYROXD1, QKI, QNG1, QPCT, RAB11A, RAB11FIP2, RAB11FIP5, RAB12, RAB18, RAB24, RAB2A, RAB39A, RAB5A, RAB6A, RABL3,
RAD18, RAD23A, RAD23B, RAD54B, RADX, RAI1, RALA, RALGPS2, RAP1GAP, RAP2A, RAP2C, RAPGEF6, RARB, RASGEF1B, RASGRF2, RASSF1, RASSF9, RB1, RB1CC1, RBAK-RBAKDN, RBBP4, RBBP8, RBM18, RBM47, RBM7,
RBPMS2, RC3H2, RCAN1, RECQL, RECQL4, REL, RELB, RELL2, RFC3, RFC4, RFESD, RFLNB, RFNG, RGL2, RGS9BP, RHOBTB3, RHOQ, RILPL1, RIMOC1, RIMS2, RIOK1, RIOK3, RIPK2, RIPK4, RLF,
RMC1, RMND5A, RNASE1, RNASEH2A, RND3, RNF103, RNF103-CHMP3, RNF14, RNF169, RNF208, RNF220, RNF44, RNF8, RNMT, RNPC3, RO60, ROCK1, RORA, RPF2, RPL14, RPL17-C18orf32, RPL22, RPL23, RPL23A, RPL34,
RPL39, RPL9, RPP14, RPP30, RPRD1A, RPS6KA6, RPS6KB1, RRAGB, RRAGC, RRAS2, RRM2B, RRP1B, RSL1D1, RSL24D1, RTKN, RUNDC3A, RUSC1, RWDD2A, RWDD4, S100PBP, S1PR2, SACM1L, SAMD1, SAMD4A, SAMD8,
SAMD9, SAMTOR, SANBR, SAP18, SAP30, SAP30L, SARM1, SAYSD1, SBDS, SBNO1, SC5D, SCAMP5, SCAPER, SCD5, SCG3, SCGB1D1, SCML1, SCN3B, SCYL2, SCYL3, SDC4, SDCBP, SDCBP2, SDE2, SDHAF1,
SEC23IP, SEC24A, SEC62, SEC63, SECISBP2, SEH1L, SELENOK, SEMA3C, SENP2, SENP7, SEPHS1, SEPTIN11, SEPTIN14, SEPTIN2, SERAC1, SERP1, SERTAD4, SETD4, SETX, SF3B6, SGCE, SGO1, SGO2, SGTB, SH3BP2,
SH3GLB1, SH3YL1, SHB, SHLD1, SHLD2, SHOX2, SIM1, SIMC1, SIRT1, SIRT6, SKA1, SKA2, SLC16A2, SLC17A5, SLC1A5, SLC25A33, SLC25A38, SLC25A4, SLC25A46, SLC2A1, SLC2A13, SLC2A6, SLC35D1, SLC35F1, SLC35G2,
SLC36A4, SLC38A1, SLC39A10, SLC39A6, SLC39A7, SLC39A8, SLC41A3, SLC45A3, SLC4A7, SLC66A1, SLC71A1, SLC9A5, SLC9D1, SLF2, SLK, SLU7, SMAD2, SMAD3, SMAD4, SMAD5, SMARCA1, SMARCA5, SMARCAD1, SMC3, SMC5,
SMC6, SMG1, SMIM11, SMIM15, SMIM29, SMNDC1, SMURF2, SNAP23, SNAP25, SNAP29, SNAPC4, SNAPC5, SNRNP48, SNRPA1, SNRPB2, SNX16, SNX4, SOCS4, SOD2, SORT1, SOWAHC, SOX12, SOX2, SOX4, SP2,
SP4, SPAG9, SPATA24, SPG21, SPINT1, SPNS1, SPPL2A, SPRTN, SPTBN4, SRC, SREK1IP1, SRF, SRFBP1, SRP14, SRP19, SRPK1, SRPK2, SRRM5, SRSF11, SRSF4, SRXN1, SSR4, ST6GALNAC6, STAG2, STAMBP,
STARD4, STARD9, STAU1, STK17B, STK24, STK35, STK4, STON1, STON1-GTF2A1L, STRN, STX10, STX4, STXBP4, STXBP5L, SUCLA2, SUGP1, SUGP2, SUMO1, SUPT3H, SUPV3L1, SUV39H2, SVBP, SWAP70, SWT1, SYF2,
SYN1, SYNC, SYP, SYT12, SYTL5, TAB2, TAB3, TADA1, TADA3, TAF13, TAF1A, TAF4B, TAF5, TAOK1, TARS1, TAS1R3, TATDN1, TATDN2, TAX1BP1, TBC1D3L, TBC1D5, TBK1, TBKBP1, TBL1XR1, TBL2,
TBP, TBX18, TCAF1, TCEAL1, TCEAL6, TCF7, TCF7L1, TCOF1, TCP1, TCP11L2, TDRD3, TEAD1, TEF, TENT4A, TEX15, TFAP2A, TFE3, TFPI, TFPT, TFRC, TGFBR1, TGIF2, THAP1, THAP3, THAP5,
THAP9, THUMPD2, TIAL1, TIPARP, TIPE1, TLE1, TLE5, TLK2, TM9SF3, TMBIM1, TMED2, TMED4, TMED7, TMEM120A, TMEM123, TMEM126B, TMEM170A, TMEM170B, TMEM18, TMEM198, TMEM209, TMEM33, TMEM38B, TMEM41B, TMEM45A,
TMEM68, TMEM79, TMEM97, TMF1, TMUB2, TNFAIP8L2-SCNM1, TNFRSF1A, TNFRSF8, TNKS2, TNPO1, TOB1, TOM1L1, TOMM20, TOP1MT, TOPBP1, TOR1A, TOR1B, TOX4, TP53INP1, TP53INP2, TP53RK, TPCN1, TPM4, TPT1, TRA2A,
TRAM1, TRIB2, TRIM11, TRIM23, TRIM4, TRMO, TRMT10A, TRMT11, TRMT2B, TRMT6, TRNT1, TRPC3, TRPM7, TRPS1, TSC1, TSC22D4, TSLIG2, TSPAN12, TSPEAR, TSTD2, TTC14, TTC17, TTC21B, TTF1, TTLL11,
TUB, TUT7, TWIST1, TXN2, TXNDC9, TXNL1, UBA2, UBALD1, UBE2D2, UBE2E1, UBE2J1, UBE2J2, UBE2K, UBE2Q1, UBE2R2, UBE2V2, UBE3A, UBFD1, UBIAD1, UBL3, UBOX5, UBP1, UBR3, UBR4, UBTD2,
UBXN4, UBXN7, UBXN8, UFC1, UGP2, UHRF2, UIMC1, UPF2, UPF3A, UPF3B, UPRT, URI1, USF3, USP25, USP28, USP3, USP32, USP34, USP36, USP37, USP42, UTP11, UTP18, UTP23, UTP4,
UTRN, UXT, VBP1, VEGFA, VEGFB, VHL, VMA21, VPS13A, VPS26A, VPS35, VPS4B, WAC, WAPL, WASHC2A, WASHC2C, WASL, WDR13, WDR17, WDR26, WDR43, WDR45, WDR48, WDR76, WEE1, WHAMM,
WHR1, WLS, WRAP73, WWC2, WWP2, WWTR1, XIAP, XKR7, XPA, XPO1, XPO4, YAF2, YES1, YIPF4, YME1L1, YOD1, YPEL2, YPEL3, YPEL5, ZBED11, ZBTB10, ZBTB11, ZBTB2, ZBTB33, ZBTB34,
ZBTB37, ZBTB6, ZBTB7B, ZC3H8, ZCCHC2, ZDBF2, ZDHHC20, ZDHHC9, ZFAND2A, ZFAND5, ZFP36L2, ZFP91, ZHX2, ZIC5, ZIK1, ZMYM5, ZMYND19, ZNF100, ZNF117, ZNF121, ZNF143, ZNF157, ZNF165, ZNF212, ZNF236,
ZNF25, ZNF254, ZNF28, ZNF292, ZNF318, ZNF333, ZNF335, ZNF367, ZNF407, ZNF43, ZNF430, ZNF431, ZNF433, ZNF441, ZNF493, ZNF507, ZNF511, ZNF518B, ZNF556, ZNF557, ZNF558, ZNF566, ZNF595, ZNF608, ZNF628,
ZNF655, ZNF668, ZNF671, ZNF700, ZNF701, ZNF706, ZNF713, ZNF726, ZNF730, ZNF738, ZNF75D, ZNF8, ZNF813, ZNF821, ZNF83, ZNF85, ZNF850, ZNF888, ZNF91, ZNF93, ZNFX1, ZNG1A, ZNG1B, ZNG1E, ZNG1F,
ZRANB3, ZSWIM8

Down-regulated or lower (1350):
AAAS, AARS1, AARS2, AARSD1, ABCB7, ABCB9, ABCC5, ABCD4, ABHD14B, ABHD16A, ABHD2, ABHD4, ABR, ABRAXAS2, ACADVL, ACOT2, ACP2, ACP6, ACSF3, ACTA2, ACTL6A, ACTN4, ACTR10, ACTR6, ADAM19,
ADAM22, ADAMTS15, ADAMTS17, ADAMTS5, ADAR, ADCK1, ADD3, ADGRA3, ADGRL2, ADI1, ADORA2B, AFAP1L1, AFF2, AGK, AGPAT3, AIMP1, AK1, AKAP12, AKAP3, AKR1A1, AKR1B10, ALDH16A1, ALDH3A2, ALDH4A1, ALDH5A1,
ALDH6A1, ALDH7A1, ALDH9A1, ALDOC, ALG10B, ALG6, ALKBH5, ALKBH8, ALX1, ALX4, AMBRA1, AMMECR1, AMPH, ANAPC16, ANAPC5, ANAPC7, ANK2, ANKFY1, ANKLE2, ANKRD40, ANKRD46, ANO8, ANXA6, ANXA7, AP3S2,
APOBEC3C, AQR, ARAP1, ARC, ARF3, ARF6, ARHGAP28, ARHGAP44, ARHGEF1, ARID2, ARL6IP1, ARL6IP4, ARMC9, ARMH4, ARPIN-AP3S2, ARSG, ASAH1, ASAH2B, ASB13, ASCC2, ASCC3, ASF1A, ASIC1, ASL, ASRGL1,
ATF4, ATF5, ATF6, ATL3, ATP13A2, ATP2B4, ATP5MC1, ATP5MC2, ATP6V1B2, ATPAF1, ATPAF2, ATPSCKMT, ATRN, ATXN10, ATXN7L3B, AUP1, AURKB, B4GALT2, B4GALT7, B4GAT1, BACC1, BACE1, BACE2, BBS1, BBS4,
BCAT2, BCKDK, BCL2L13, BCS1L, BID, BIN3, BIRC5, BLMH, BMAL2, BMP2, BMS1, BNIP1, BOD1, BOLA3, BPHL, BRD3OS, BRI3BP, BRPF3, BTBD6, BTG2, BUB1B, BZW2, C17orf75, C1GALT1C1L, C1orf115,
C1orf159, C2CD5, C9orf40, CA12, CABIN1, CALCB, CALD1, CALM1, CALM2, CAMK2G, CAMK4, CAMKK2, CAMTA2, CAPN2, CAPRIN1, CARS2, CASP7, CBX1, CCAR2, CCDC117, CCDC22, CCDC25, CCDC3, CCDC34, CCDC85C,
CCDC88C, CCND1, CCND3, CCT7, CD109, CD99, CDC20, CDCA2, CDCA4, CDCA7, CDCA8, CDH11, CDH19, CDH24, CDK2, CDPF1, CELSR1, CEMIP2, CENPM, CENPS-CORT, CEP192, CEP290, CEP57L1, CERK, CERS2,
CES3, CETN2, CFL2, CHCHD1, CHD1L, CHD4, CHD8, CHDH, CHMP7, CHORDC1, CHST2, CHST3, CHTF8, CHURC1-FNTB, CILK1, CINP, CIZ1, CLDN12, CLINT1, CLIP1, CLPB, CLTCL1, CLU, CMTR1, CNIH3,
CNIH4, CNNM1, CNOT7, CNTN4, CNTNAP2, COA1, COA3, COG2, COG4, COL2A1, COL6A2, COLGALT2, COMMD2, COPS3, COPS7A, COPS7B, COPZ1, COQ10A, COQ3, COQ5, COQ6, COQ8A, COTL1, COX16, COX7A2L,
COXFA4, CPEB1, CPNE2, CPNE7, CPSF4, CPT2, CPVL, CRCP, CREBL2, CRK, CRTAP, CRYZ, CSDE1, CSNK1A1, CSPG5, CSRNP2, CSRP1, CTCF, CTDSP1, CTNNB1, CTNS, CTPS1, CTSO, CUL1, CUL7,
CUL9, CYB5D2, CYB5R1, CYB5R3, CYB5R5, CYBA, CYFIP1, CYP2J2, CYP4V2, CZIB, DAAM1, DAB2, DAPK1, DARS2, DBF4, DBN1, DCLRE1A, DCP1B, DCTN6, DCXR, DDR2, DDX1, DDX23, DDX24, DDX41,
DDX5, DDX54, DEAF1, DENND4B, DESI2, DGCR6L, DGKZ, DGLUCY, DHDDS, DHRS11, DHRS4, DHRS4L2, DHX16, DHX33, DIMT1, DIS3L, DLST, DMAC1, DNAJB2, DNAJC10, DNAJC16, DNAJC18, DNAL1, DNMT3B, DOCK1,
DOCK5, DPF1, DPH1, DPH5, DPH6, DPM2, DPY19L1, DPY19L4, DPYSL2, DPYSL3, DRG2, DSTYK, DTD1, DUS1L, DUSP12, DYNC1I2, DYNLL1, DYRK4, ECH1, EEF1AKMT2, EEFSEC, EFNB1, EFNB3, EFTUD2, EGFR,
EI24, EIF2B3, EIF2D, EIF4A1, EIF4A2, EIF4EBP2, EIF4ENIF1, EIF4G2, EIF5AL1, ELAC1, ELAC2, ELP3, EMC1, EMC10, EMC8, EMG1, EML1, EML4, ENDOD1, ENPEP, ENSA, ENTPD4, ENTPD5, ENTREP3, EPHX1,
EPHX2, EPN2, EPRS1, EPS8, ERAL1, ERBB2, ERCC1, ERG28, ERI1, ERLIN1, ERLIN2, ERMAP, ESCO2, ESPL1, ETHE1, EWSR1, EXO5, EXOC2, EXT1, EXTL3, F8A2, F8A3, FAAP100, FADS2, FAH,
FAM120A, FAM167A, FAM217B, FAM229B, FAM234A, FAM234B, FAM78A, FAN1, FANCD2, FANCG, FANCM, FARSB, FASTKD1, FBF1, FBXW7, FBXW8, FBXW9, FDFT1, FECH, FEM1B, FERMT1, FGF13, FGFR1, FHIP2B, FITM2,
FJX1, FKBP10, FKBP5, FKBP9, FKRP, FKTN, FLOT1, FLOT2, FLRT2, FMNL3, FN3KRP, FNBP1L, FNDC10, FOLH1, FOXRED2, FSTL1, FTSJ1, FUS, FXYD6-FXYD2, FYCO1, FYTTD1, G0S2, G3BP1, G3BP2, G6PC3,
GABARAP, GALNT2, GALP, GAMT, GAS6, GCAT, GDPD5, GEMIN2, GEMIN4, GEMIN5, GEMIN6, GEMIN7, GFM2, GGCX, GHR, GJA1, GJB2, GLB1, GLB1L2, GLI4, GLIPR2, GLMP, GLS2, GLTP, GNPTAB,
GOLPH3L, GORASP1, GOT2, GPAT3, GPAT4, GPATCH4, GPC1, GPC3, GPHN, GPKOW, GPN1, GPR27, GPX3, GREB1L, GSTCD, GSTP1, GSTZ1, GTF2H4, GTF2I, GTF3C3, GTF3C5, GTPBP3, H1-0, H1-10, H2AZ2,
H3-3B, H4C15, HADHA, HADHB, HAX1, HDAC3, HDAC8, HDDC3, HDHD5, HEATR5A, HEBP1, HEMK1, HGSNAT, HIBADH, HIF1AN, HINT2, HIRA, HIRIP3, HMG20A, HMG20B, HMGA2, HMGCL, HMGN2, HMGXB4, HNRNPH1,
HNRNPH3, HNRNPK, HOXA13, HOXA5, HOXA9, HOXB13, HPS4, HS6ST1, HSD17B4, HSP90AB1, HSPA8, HSPD1, HTATSF1, HTRA1, IDH2, IFI27L1, IFNGR2, IFRD2, IFT172, IFT38, IFT43, IFT46, IFT56, IFTAP, IGDCC3,
ILK, INA, INKA2, INO80C, INTS5, IPO4, IPO7, IPO8, IPO9, IRS4, ITGA4, ITGA6, IVD, JADE3, JTB, JUN, KANSL1, KAT14, KAT2A, KATNB1, KBTBD7, KCTD12, KCTD17, KCTD20, KDELR2,
KDM6A, KHNYN, KIAA0319L, KIAA0586, KIF11, KIF20A, KIF21A, KIF2C, KLF11, KLHDC2, KLHDC3, KLHDC9, KLHL12, KLHL15, KLHL42, KRTAP11-1, KRTCAP2, L3MBTL2, LACTB, LAMB1, LAMC3, LAMTOR5, LANCL2, LAPTM4B, LARS2,
LGI2, LGMN, LHPP, LIMCH1, LIMK2, LLGL1, LMNB1, LONP2, LONRF1, LPAR3, LPIN2, LRIG1, LRR1, LRRC8B, LSM10, LTA4H, LUC7L, LY6E, LZTR1, MACROH2A1, MAGED1, MAGT1, MAN2C1, MANBA, MAP3K4,
MAP3K6, MARS1, MARVELD1, MAST2, MATR3, MBLAC2, MBOAT1, MBTPS2, MCM5, MCTS1, MDH1, MECR, MED16, MED20, MED23, MED29, MED31, MEN1, MESD, METAP1, METAP2, METTL1, METTL3, MFHAS1, MGST1,
MICAL2, MICALL1, MICU1, MIF4GD, MIMS2, MIOS, MIPEP, MIS18A, MKKS, MKRN2, MKS1, MLEC, MMACHC, MMP16, MNAT1, MOB3A, MON2, MORC2, MORF4L1, MOSPD1, MOXD1, MPDU1, MPLKIP, MPRIP, MRFAP1,
MRFAP1L1, MRPL1, MRPL10, MRPL11, MRPL12, MRPL16, MRPL19, MRPL3, MRPL35, MRPL39, MRPL40, MRPL46, MRPL48, MRPL54, MRPL58, MRPL9, MRPS11, MRPS16, MRPS2, MRPS26, MRPS33, MRTO4, MSRB3, MT1X, MT2A,
MTA1, MTFP1, MTG1, MTMR1, MXRA7, MYC, MYCBP, MYD88, MYO19, MYO1E, MYO5A, MYOM2, NAAA, NAGA, NALCN, NANOS1, NBAS, NCAM1, NCAPD2, NCAPH2, NCBP3, NCLN, NCOA5, NCR3LG1, NCSTN,
NDC1, NDE1, NDRG1, NDUFA12, NDUFA5, NDUFA9, NDUFAF3, NDUFC2, NDUFS2, NEFL, NEFM, NEK2, NEK3, NEK4, NEK9, NEMF, NEU3, NEURL4, NFE2L3, NFS1, NFYA, NHERF2, NHLRC2, NID2, NIN,
NIPAL3, NIPSNAP1, NKAP, NKIRAS2, NLE1, NLN, NLRP4, NME1, NMT1, NOL12, NONO, NPL, NPTX2, NR2C1, NRAS, NSFL1C, NSMCE4A, NSUN4, NT5DC1, NTN1, NUCKS1, NUDT3, NUF2, NUP205, NUP210,
NUP88, NUP93, NUTF2, NUTM2D, NVL, NXN, NXPH4, OCRL, ODAD2, OGA, OGFOD3, OMA1, OS9, OSBPL10, OSBPL7, OSGEP, OTX2, OXCT1, P3H4, PA2G4, PABPC4, PACS1, PAFAH1B1, PAQR5, PARP1,
PARP4, PARVA, PARVB, PBK, PBLD, PCBD1, PCBP2, PCCB, PCDH17, PCDHGA11, PCM1, PCNX4, PCOLCE2, PCP4L1, PCSK6, PCYOX1L, PDSS2, PEG10, PELP1, PEMT, PES1, PET117, PEX11B, PEX13, PEX19,
PEX3, PFAS, PFDN5, PFKFB2, PFKL, PFN2, PGAP3, PGBD1, PGGHG, PGM1, PHGDH, PHKB, PI4KB, PIAS3, PIGO, PIGS, PIGU, PIGY, PIK3R3, PIMREG, PITPNA, PITPNB, PITRM1, PLAGL1, PLAGL2,
PLAT, PLCG2, PLEKHB2, PLEKHG4, PLEKHM3, PLK1, PNMA2, PNPO, PNRC2, POC1B, PODXL, PODXL2, POFUT1, POGK, POGLUT3, POLD2, POLE2, POLK, POLR1A, POLR3B, POLR3C, POMGNT2, POMT2, PON2, POP5,
PPA2, PPCDC, PPFIBP1, PPHLN1, PPIL2, PPIP5K1, PPP1R12C, PPP2R1A, PPRC1, PPT1, PRCC, PRIM1, PRKAB2, PRKD2, PRMT2, PRMT5, PRMT6, PRMT7, PRNP, PROC, PRPF19, PRPF31, PRPSAP1, PRPSAP2, PRRT3,
PRRX1, PRX, PSKH1, PSMB6, PSMD3, PSMD5, PSMG2, PSRC1, PSTPIP2, PTGER2, PTGES2, PTGFRN, PTK7, PTPN18, PTRHD1, PUF60, PUS7, PXK, PXMP2, PYCR1, PYGL, PYURF, QDPR, R3HCC1, RAB15,
RAB29, RABEP1, RAD17, RAD52, RAN, RANGAP1, RAP1GAP2, RASL10B, RBBP7, RBBP9, RBFOX2, RBL1, RBM10, RBM12, RBM25, RBMS2, RCBTB2, RCOR1, RDH11, REEP1, REEP5, REX1BD, RFTN1, RGS3, RHNO1,
RHOB, RHOBTB2, RIMKLB, RIMS4, RIN3, RINT1, RIOK2, RIOX2, RIPK1, RNASE3, RNASEH2A, RNASEH2C, RNASET2, RND2, RNF10, RNF135, RNF157, RNF167, RNF187, RNFT1, RNGTT, RNPEP, RPAIN, RPL28, RPS27L,
RPS6KL1, RPTOR, RRP15, RRP7A, RSAD1, RSPH3, RSRC1, RTCB, RTL10, RTL5, RTN1, RUSF1, RUVBL1, RWDD2B, RXRB, RXYLT1, SAAL1, SALL2, SAPCD2, SAR1B, SARAF, SCARB1, SCARF2, SCN9A, SCRIB,
SDC3, SDHA, SDSL, SEL1L3, SELENOF, SELENOH, SEMA4F, SENP3, SEPSECS, SEPTIN8, SERPINH1, SESN1, SETD9, SETMAR, SF3B3, SFPQ, SFRP1, SGSM3, SH2D4A, SH3BGRL2, SH3BP5, SH3PXD2A, SH3PXD2B, SHISA2, SHMT1,
SHPK, SKIC8, SLC16A9, SLC25A11, SLC25A21, SLC25A23, SLC25A37, SLC25A39, SLC27A4, SLC29A1, SLC33A2, SLC35A1, SLC35B1, SLC35B2, SLC35B4, SLC35D2, SLC37A3, SLC43A2, SLC44A1, SLC47A1, SLC48A1, SLC5A3, SLC5A6, SLC7A2, SLPI,
SMARCB1, SMARCD1, SMARCE1, SMC1A, SMG8, SMIM30, SNAPC2, SNAPIN, SNRNP35, SNRPA, SNU13, SNUPN, SNX1, SNX17, SNX18, SNX19, SNX9, SORBS3, SORL1, SOX11, SP8, SPA17, SPAG7, SPC24, SPECC1,
SPON1, SPRING1, SPRYD4, SQLE, SRD5A3, SRP68, SRSF2, SRSF3, SSBP3, SSBP4, SSRP1, ST13, ST20-MTHFS, ST7L, STEAP3, STK10, STK25, STK33, STOX1, STRADA, STX16, STX8, STXBP1, SUCLG1, SUCLG2,
SULT1A1, SUMF2, SUPT16H, SUSD5, SV2A, SYCP2, SYNJ2BP, TACC2, TACO1, TAF6, TAF9B, TAFAZZIN, TAMM41, TARBP2, TARS2, TASOR, TATDN3, TAX1BP3, TBC1D13, TBC1D2B, TBC1D31, TBCCD1, TBPL1, TCHP, TCTA,
TCTN2, TCTN3, TDP1, TECPR2, TEDC2, TENM3, TEX261, TEX30, TFCP2, THEM6, THG1L, THOC7, THTPA, TIGD2, TIMELESS, TIMM21, TIMM22, TIMM9, TIMP3, TK2, TKFC, TLCD3A, TLN2, TM7SF3, TM9SF1,
TMBIM4, TMBIM6, TMED1, TMED10, TMED8, TMEM106C, TMEM109, TMEM132A, TMEM164, TMEM167B, TMEM168, TMEM177, TMEM184B, TMEM214, TMEM231, TMEM237, TMEM242, TMEM245, TMEM254, TMEM39B, TMEM41A, TMEM98, TMOD2, TMSB4X, TMTC3,
TMUB1, TNFRSF10B, TNFRSF11A, TNFRSF19, TOM1L2, TOMM40L, TOMM5, TOP3A, TP53, TPD52L2, TPM3, TRIAP1, TRIB1, TRIM14, TRIM28, TRIM44, TRIM45, TRIP11, TRPC4AP, TRUB2, TSC22D3, TSEN15, TSEN2, TSFM, TSPO,
TSR1, TSTD1, TTC19, TTC27, TTC28, TTC4, TTC5, TTC8, TTI1, TTL, TTLL10, TTYH2, TUBA1A, TUBGCP3, TUBGCP5, TUG1, TUT1, TXLNA, TXNIP, TXNRD2, TYMS, TYW3, UBB, UBC, UBE2D4,
UBE2Z, UBQLN4, UBTF, ULBP3, ULK2, ULK3, UNC119, UNC119B, UNC13A, UNC13B, UNC5D, UNG, UNK, UQCR10, UQCRC2, URGCP, URM1, USP13, USP22, USP40, USP44, USP46, USP48, UXT, VANGL1,
VANGL2, VARS1, VASH1, VASH2, VCAN, VKORC1, VPS25, VPS33B, VPS41, VPS45, VPS51, VPS53, VPS54, VPS72, VRK1, VSIG10, VTI1B, VWA8, WARS1, WASHC4, WDR11, WDR19, WDR25, WDR36, WDR54,
WDR59, WDR7, WDR70, WDR75, WRAP53, WRNIP1, WSCD1, XK, XPO7, XPR1, XRCC6, XTBD1, YARS1, YWHAE, YWHAG, YWHAH, ZBED5, ZBTB35, ZBTB39, ZBTB8B, ZC3H10, ZC3H7B, ZCCHC12, ZCCHC24, ZDHHC16,
ZDHHC2, ZER1, ZFP62, ZFX, ZKSCAN3, ZMYM1, ZMYM4, ZNF134, ZNF141, ZNF18, ZNF205, ZNF212, ZNF22, ZNF225, ZNF229, ZNF239, ZNF260, ZNF266, ZNF268, ZNF280D, ZNF30, ZNF32, ZNF358, ZNF395, ZNF445,
ZNF473, ZNF48, ZNF485, ZNF503, ZNF544, ZNF551, ZNF559, ZNF569, ZNF589, ZNF599, ZNF606, ZNF616, ZNF619, ZNF629, ZNF664, ZNF74, ZNF768, ZNF772, ZNF780A, ZNF783, ZNF839, ZNHIT6, ZSCAN25, ZSWIM5, ZWINT
